# CRCGN016_MCF10A.WT.HP_24H:E10

Organism: Homo sapiens
Source: Harmonizome dataset Carcinogenome Chemical Perturbation Carcinogenicity Signatures
Set type: small molecule perturbation
Association: gene-small molecule perturbation associations by differential expression of gene following small molecule perturbation
Measurement: gene expression by L1000 assay

phenyl-b-naphthylamine 100.46 um perturbation at 24 h in MCF10A.WT.HP (Carcinogenome)

Increased expression (43):
- CRELD2 (CRELD disulfide isomerase 2)
- AGL (amylo-alpha-1,6-glucosidase and 4-alpha-glucanotransferase)
- CNPY3 (canopy FGF signaling regulator 3)
- PACSIN3 (protein kinase C and casein kinase substrate in neurons 3)
- PJA2 (praja ring finger ubiquitin ligase 2)
- MAP3K4 (mitogen-activated protein kinase kinase kinase 4)
- TERF2IP (TERF2 interacting protein)
- NCK2 (NCK adaptor protein 2)
- TMEM50B (transmembrane protein 50B)
- GET1 (guided entry of tail-anchored proteins factor 1)
- GNA15 (G protein subunit alpha 15)
- ANKRD17 (ankyrin repeat domain 17)
- ECD (ecdysoneless cell cycle regulator)
- NUCB2 (nucleobindin 2)
- DHRS2 (dehydrogenase/reductase 2)
- GLRX (glutaredoxin)
- SDF2L1 (stromal cell derived factor 2 like 1)
- TBPL1 (TATA-box binding protein like 1)
- HMGA2 (high mobility group AT-hook 2)
- CDCA4 (cell division cycle associated 4)
- SLC26A2 (solute carrier family 26 member 2)
- STX1A (syntaxin 1A)
- PIGP (phosphatidylinositol glycan anchor biosynthesis class P)
- PLP2 (proteolipid protein 2)
- CHD1 (chromodomain helicase DNA binding protein 1)
- TRIOBP (TRIO and F-actin binding protein)
- GPM6A (glycoprotein M6A)
- MACROH2A2 (macroH2A.2 histone)
- AXIN1 (axin 1)
- PIGK (phosphatidylinositol glycan anchor biosynthesis class K)
- WAPL (WAPL cohesin release factor)
- RNASE2 (ribonuclease A family member 2)
- PTPRZ1 (protein tyrosine phosphatase receptor type Z1)
- ZBTB35 (zinc finger and BTB domain containing 35)
- CTPS1 (CTP synthase 1)
- ALG11 (ALG11 alpha-1,2-mannosyltransferase)
- SAR1B (secretion associated Ras related GTPase 1B)
- PPT2 (palmitoyl-protein thioesterase 2)
- FCER1G (Fc epsilon receptor Ig)
- NCBP3 (nuclear cap binding subunit 3)
- PJA1 (praja ring finger ubiquitin ligase 1)
- S100P (S100 calcium binding protein P)
- TRIM9 (tripartite motif containing 9)

Decreased expression (81):
- TXNDC9 (thioredoxin domain containing 9)
- NPDC1 (neural proliferation, differentiation and control 1)
- MSMO1 (methylsterol monooxygenase 1)
- KDM3A (lysine demethylase 3A)
- CCNB1 (cyclin B1)
- OXA1L (OXA1L mitochondrial inner membrane insertase)
- IARS2 (isoleucyl-tRNA synthetase 2, mitochondrial)
- HMG20B (high mobility group 20B)
- MAPKAPK3 (MAPK activated protein kinase 3)
- SGK1 (serum/glucocorticoid regulated kinase 1)
- TKT (transketolase)
- LPAR2 (lysophosphatidic acid receptor 2)
- PTGIR (prostaglandin I2 receptor)
- HMGCR (3-hydroxy-3-methylglutaryl-CoA reductase)
- ACAA1 (acetyl-CoA acyltransferase 1)
- TENT4A (terminal nucleotidyltransferase 4A)
- SLC2A6 (solute carrier family 2 member 6)
- MTERF3 (mitochondrial transcription termination factor 3)
- SST (somatostatin)
- SOAT2 (sterol O-acyltransferase 2)
- CFAP45 (cilia and flagella associated protein 45)
- CDK3 (cyclin dependent kinase 3)
- FGF4 (fibroblast growth factor 4)
- GADD45B (growth arrest and DNA damage inducible beta)
- TSPAN3 (tetraspanin 3)
- LRIG2 (leucine rich repeats and immunoglobulin like domains 2)
- FOXJ1 (forkhead box J1)
- QARS1 (glutaminyl-tRNA synthetase 1)
- NRIP1 (nuclear receptor interacting protein 1)
- VSIG10 (V-set and immunoglobulin domain containing 10)
- CCDC170 (coiled-coil domain containing 170)
- NHERF4 (NHERF family PDZ scaffold protein 4)
- RERGL (RERG like)
- DNAI1 (dynein axonemal intermediate chain 1)
- CLCNKB (chloride voltage-gated channel Kb)
- IMMT (inner membrane mitochondrial protein)
- MOB3B (MOB kinase activator 3B)
- STXBP2 (syntaxin binding protein 2)
- TM4SF5 (transmembrane 4 L six family member 5)
- GPR39 (G protein-coupled receptor 39)
- CRLF2 (cytokine receptor like factor 2)
- MUC6 (mucin 6, oligomeric mucus/gel-forming (gene/pseudogene))
- MRLN (myoregulin)
- TYRP1 (tyrosinase related protein 1)
- TOMM34 (translocase of outer mitochondrial membrane 34)
- PRR15L (proline rich 15 like)
- KCNA1 (potassium voltage-gated channel subfamily A member 1)
- TRNAU1AP (tRNA selenocysteine 1 associated protein 1)
- LILRA5 (leukocyte immunoglobulin like receptor A5)
- TMEM184C (transmembrane protein 184C)
- DNAI4 (dynein axonemal intermediate chain 4)
- PROM1 (prominin 1)
- HLX (H2.0 like homeobox)
- SLC22A8 (solute carrier family 22 member 8)
- SPINK4 (serine peptidase inhibitor Kazal type 4)
- CCDC33 (coiled-coil domain containing 33)
- MAP4K3 (mitogen-activated protein kinase kinase kinase kinase 3)
- TAF9 (TATA-box binding protein associated factor 9)
- SLC28A2 (solute carrier family 28 member 2)
- EIF3G (eukaryotic translation initiation factor 3 subunit G)
- NDUFB7 (NADH:ubiquinone oxidoreductase subunit B7)
- BMP6 (bone morphogenetic protein 6)
- SEMA6A (semaphorin 6A)
- GREM2 (gremlin 2, DAN family BMP antagonist)
- JHY (junctional cadherin complex regulator)
- UQCRC1 (ubiquinol-cytochrome c reductase core protein 1)
- KRT32 (keratin 32)
- MYCL (MYCL proto-oncogene, bHLH transcription factor)
- CISH (cytokine inducible SH2 containing protein)
- NPR1 (natriuretic peptide receptor 1)
- GPA33 (glycoprotein A33)
- DNAH6 (dynein axonemal heavy chain 6)
- DNALI1 (dynein axonemal light intermediate chain 1)
- MAP3K3 (mitogen-activated protein kinase kinase kinase 3)
- JCAD (junctional cadherin 5 associated)
- SOX17 (SRY-box transcription factor 17)
- RAPGEF1 (Rap guanine nucleotide exchange factor 1)
- SSB (small RNA binding exonuclease protection factor La)
- KATNIP (katanin interacting protein)
- PUS3 (pseudouridine synthase 3)
- STARD7 (StAR related lipid transfer domain containing 7)
